Organism: Homo sapiens
Source: Harmonizome dataset Tahoe Therapeutics Tahoe 100M Perturbation Atlas
Set type: drug perturbation
Association: gene-drug perturbation associations by differential expression of gene following drug perturbation
Measurement: gene expression by RNA-seq

Increased expression (100):
- AREG (amphiregulin)
- TMSB10 (thymosin beta 10)
- RPS12 (ribosomal protein S12)
- RPS3 (ribosomal protein S3)
- CNRIP1 (cannabinoid receptor interacting protein 1)
- DST (dystonin)
- RPS2 (ribosomal protein S2)
- RPL23 (ribosomal protein L23)
- TOP2A (DNA topoisomerase II alpha)
- RPS29 (ribosomal protein S29)
- RPL36 (ribosomal protein L36)
- RPS19 (ribosomal protein S19)
- RPL37A (ribosomal protein L37a)
- RPS4X (ribosomal protein S4 X-linked)
- PRRC2C (proline rich coiled-coil 2C)
- MKI67 (marker of proliferation Ki-67)
- STAT3 (signal transducer and activator of transcription 3)
- EZR (ezrin)
- RPS11 (ribosomal protein S11)
- RPS17 (ribosomal protein S17)
- ANKRD28 (ankyrin repeat domain 28)
- NACA (nascent polypeptide associated complex subunit alpha)
- ARID1B (AT-rich interaction domain 1B)
- ZNF292 (zinc finger protein 292)
- PCBP2 (poly(rC) binding protein 2)
- SMYD3 (SET and MYND domain containing 3)
- BIRC6 (baculoviral IAP repeat containing 6)
- TPI1 (triosephosphate isomerase 1)
- AKAP9 (A-kinase anchoring protein 9)
- RPS27 (ribosomal protein S27)
- KMT2D (lysine methyltransferase 2D)
- RPS8 (ribosomal protein S8)
- NEK7 (NIMA related kinase 7)
- CENPE (centromere protein E)
- RERE (arginine-glutamic acid dipeptide repeats)
- FER (FER tyrosine kinase)
- ROCK1 (Rho associated coiled-coil containing protein kinase 1)
- RPL17-C18orf32 (RPL17-C18orf32 readthrough)
- CEP192 (centrosomal protein 192)
- NEBL (nebulette)
- RPL37 (ribosomal protein L37)
- RIMKLB (ribosomal modification protein rimK like family member B)
- CENPF (centromere protein F)
- PPP1R12A (protein phosphatase 1 regulatory subunit 12A)
- BRWD1 (bromodomain and WD repeat domain containing 1)
- COX4I1 (cytochrome c oxidase subunit 4I1)
- SYNCRIP (synaptotagmin binding cytoplasmic RNA interacting protein)
- CCSER1 (coiled-coil serine rich protein 1)
- DNAJC5 (DnaJ heat shock protein family (Hsp40) member C5)
- BNIP3L (BCL2 interacting protein 3 like)
- NCEH1 (neutral cholesterol ester hydrolase 1)
- BTBD10 (BTB domain containing 10)
- MRPL51 (mitochondrial ribosomal protein L51)
- LUC7L3 (LUC7 like 3 pre-mRNA splicing factor)
- RPL36A (ribosomal protein L36a)
- AKT3 (AKT serine/threonine kinase 3)
- WSB1 (WD repeat and SOCS box containing 1)
- TBK1 (TANK binding kinase 1)
- CRIM1 (cysteine rich transmembrane BMP regulator 1)
- KIF18B (kinesin family member 18B)
- CKAP5 (cytoskeleton associated protein 5)
- PUM2 (pumilio RNA binding family member 2)
- RPS26 (ribosomal protein S26)
- EGLN1 (egl-9 family hypoxia inducible factor 1)
- PCM1 (pericentriolar material 1)
- HSP90AB1 (heat shock protein 90 alpha family class B member 1)
- SMURF2 (SMAD specific E3 ubiquitin protein ligase 2)
- ENAH (ENAH actin regulator)
- RACK1 (receptor for activated C kinase 1)
- ZNF146 (zinc finger protein 146)
- SP3 (Sp3 transcription factor)
- ERC1 (ELKS/RAB6-interacting/CAST family member 1)
- CAPRIN1 (cell cycle associated protein 1)
- ARID1A (AT-rich interaction domain 1A)
- GGNBP2 (gametogenetin binding protein 2)
- SET (SET nuclear proto-oncogene)
- CDK19 (cyclin dependent kinase 19)
- RPRD2 (regulation of nuclear pre-mRNA domain containing 2)
- HSPA9 (heat shock protein family A (Hsp70) member 9)
- TBC1D5 (TBC1 domain family member 5)
- NCAPD2 (non-SMC condensin I complex subunit D2)
- RPL26 (ribosomal protein L26)
- PSMA7 (proteasome 20S subunit alpha 7)
- CRISPLD1 (cysteine rich secretory protein LCCL domain containing 1)
- NCOA6 (nuclear receptor coactivator 6)
- EDARADD (EDAR associated via death domain)
- TPM3 (tropomyosin 3)
- KMT2C (lysine methyltransferase 2C)
- EIF5B (eukaryotic translation initiation factor 5B)
- MSH6 (mutS homolog 6)
- PIK3CA (phosphatidylinositol-4,5-bisphosphate 3-kinase catalytic subunit alpha)
- SRSF11 (serine and arginine rich splicing factor 11)
- SEC62 (SEC62 preprotein translocation factor)
- RBM25 (RNA binding motif protein 25)
- ERBB4 (erb-b2 receptor tyrosine kinase 4)
- EIF3A (eukaryotic translation initiation factor 3 subunit A)
- ZFAND6 (zinc finger AN1-type containing 6)
- RPS6 (ribosomal protein S6)
- ARID2 (AT-rich interaction domain 2)
- THOC2 (THO complex subunit 2)

Decreased expression (100):
- VIM (vimentin)
- GAPDH (glyceraldehyde-3-phosphate dehydrogenase)
- SEMA3A (semaphorin 3A)
- MMP12 (matrix metallopeptidase 12)
- SEMA3C (semaphorin 3C)
- ALDH1A1 (aldehyde dehydrogenase 1 family member A1)
- HSPA5 (heat shock protein family A (Hsp70) member 5)
- HSP90B1 (heat shock protein 90 beta family member 1)
- STARD4 (StAR related lipid transfer domain containing 4)
- CUBN (cubilin)
- TPT1 (tumor protein, translationally-controlled 1)
- HMGA2 (high mobility group AT-hook 2)
- EHBP1 (EH domain binding protein 1)
- SLC2A3 (solute carrier family 2 member 3)
- SERPINB2 (serpin family B member 2)
- ZNF804A (zinc finger protein 804A)
- PCDH7 (protocadherin 7)
- ASPH (aspartate beta-hydroxylase)
- ACTG1 (actin gamma 1)
- NAP1L1 (nucleosome assembly protein 1 like 1)
- PTGES3 (prostaglandin E synthase 3)
- HMGA1 (high mobility group AT-hook 1)
- IFIH1 (interferon induced with helicase C domain 1)
- LOC112694756 (uncharaterized LOC112694756)
- ERO1A (endoplasmic reticulum oxidoreductase 1 alpha)
- SLC38A2 (solute carrier family 38 member 2)
- H1-0 (H1.0 linker histone)
- INTS6 (integrator complex subunit 6)
- HDAC9 (histone deacetylase 9)
- AHNAK (AHNAK nucleoprotein)
- RAB7A (RAB7A, member RAS oncogene family)
- CLDN1 (claudin 1)
- VDAC1 (voltage dependent anion channel 1)
- MYL12B (myosin light chain 12B)
- ROBO2 (roundabout guidance receptor 2)
- CANX (calnexin)
- CCND1 (cyclin D1)
- PDE4D (phosphodiesterase 4D)
- PITPNC1 (phosphatidylinositol transfer protein cytoplasmic 1)
- PDK4 (pyruvate dehydrogenase kinase 4)
- RPLP0 (ribosomal protein lateral stalk subunit P0)
- ITGBL1 (integrin subunit beta like 1)
- HSPD1 (heat shock protein family D (Hsp60) member 1)
- USP53 (ubiquitin specific peptidase 53)
- RTN3 (reticulon 3)
- LARS1 (leucyl-tRNA synthetase 1)
- RPL38 (ribosomal protein L38)
- PTMA (prothymosin alpha)
- CCT4 (chaperonin containing TCP1 subunit 4)
- BIRC3 (baculoviral IAP repeat containing 3)
- LMO7 (LIM domain 7)
- PCDH9 (protocadherin 9)
- GNB1 (G protein subunit beta 1)
- KLF6 (KLF transcription factor 6)
- HNRNPK (heterogeneous nuclear ribonucleoprotein K)
- DKK1 (dickkopf Wnt signaling pathway inhibitor 1)
- PRKDC (protein kinase, DNA-activated, catalytic subunit)
- ZNF638 (zinc finger protein 638)
- JMJD1C (jumonji domain containing 1C)
- PDIA3 (protein disulfide isomerase family A member 3)
- AP3S1 (adaptor related protein complex 3 subunit sigma 1)
- HSP90AA1 (heat shock protein 90 alpha family class A member 1)
- RAD21 (RAD21 cohesin complex component)
- HMGB1 (high mobility group box 1)
- NABP1 (nucleic acid binding protein 1)
- RBM39 (RNA binding motif protein 39)
- RASAL2 (RAS protein activator like 2)
- CDK6 (cyclin dependent kinase 6)
- PCNP (PEST proteolytic signal containing nuclear protein)
- GFPT1 (glutamine--fructose-6-phosphate transaminase 1)
- PPP4R3B (protein phosphatase 4 regulatory subunit 3B)
- UBC (ubiquitin C)
- TPM4 (tropomyosin 4)
- NPM1 (nucleophosmin 1)
- GJA1 (gap junction protein alpha 1)
- SF3B2 (splicing factor 3b subunit 2)
- DTNA (dystrobrevin alpha)
- TFPI (tissue factor pathway inhibitor)
- KDM3A (lysine demethylase 3A)
- LRRC23 (leucine rich repeat containing 23)
- SLC38A1 (solute carrier family 38 member 1)
- WNK1 (WNK lysine deficient protein kinase 1)
- HOMER1 (homer scaffold protein 1)
- BRCA1 (BRCA1 DNA repair associated)
- GOLGB1 (golgin B1)
- GNAS (GNAS complex locus)
- MAML3 (mastermind like transcriptional coactivator 3)
- TUBA1B (tubulin alpha 1b)
- SRP72 (signal recognition particle 72)
- SPTSSA (serine palmitoyltransferase small subunit A)
- TFG (trafficking from ER to golgi regulator)
- CAVIN1 (caveolae associated protein 1)
- RSL1D1 (ribosomal L1 domain containing 1)
- RPL6 (ribosomal protein L6)
- PARK7 (Parkinsonism associated deglycase)
- ADIPOR2 (adiponectin receptor 2)
- NSD2 (nuclear receptor binding SET domain protein 2)
- ELP4 (elongator acetyltransferase complex subunit 4)
- VTI1A (vesicle transport through interaction with t-SNAREs 1A)
- YME1L1 (YME1 like 1 ATPase)

Gene set: Bestatin_A-427
Bestatin perturbation in A-427 cell line (Tahoe Therapeutics)
